BRD-K03384561_-666_A375_6.0_h_10.0_um
Homo sapiens, Harmonizome dataset LINCS L1000 CMAP Signatures of Differentially Expressed Genes for Small Molecules

Set type: small molecule perturbation
Association: gene-small molecule associations by differential expression of gene following small molecule perturbation
Measurement: gene expression by L1000 assay

Increased expression (16):
- ZNF395 (zinc finger protein 395)
- SERPINA1 (serpin family A member 1)
- ERBB4 (erb-b2 receptor tyrosine kinase 4)
- ADGRL2 (adhesion G protein-coupled receptor L2)
- KLK10 (kallikrein related peptidase 10)
- EPAS1 (endothelial PAS domain protein 1)
- RGCC (regulator of cell cycle)
- GABRE (gamma-aminobutyric acid type A receptor subunit epsilon)
- RARRES2 (retinoic acid receptor responder 2)
- COX7A1 (cytochrome c oxidase subunit 7A1)
- CD9 (CD9 molecule)
- FBN2 (fibrillin 2)
- 1060P11.3
- PMM2 (phosphomannomutase 2)
- RTN2 (reticulon 2)
- PPL (periplakin)

Decreased expression (13):
- ZBTB38 (zinc finger and BTB domain containing 38)
- ELP1 (elongator acetyltransferase complex subunit 1)
- PROM1 (prominin 1)
- FOLR1 (folate receptor alpha)
- TCIM (transcriptional and immune response regulator)
- PLAT (plasminogen activator, tissue type)
- ANKRD10 (ankyrin repeat domain 10)
- YWHAE (tyrosine 3-monooxygenase/tryptophan 5-monooxygenase activation protein epsilon)
- TSPAN8 (tetraspanin 8)
- LAMB1 (laminin subunit beta 1)
- QPCT (glutaminyl-peptide cyclotransferase)
- GSTP1 (glutathione S-transferase pi 1)
- UBE2S (ubiquitin conjugating enzyme E2 S)
